BRCA1 DEPLETION human GSE4754 sample 148
Homo sapiens, Enrichr library Gene Perturbations from GEO

Study: GSE4754
Set type: genes differentially expressed after knockdown, knockout, mutation or overexpression of the named gene
Resource: http://www.ncbi.nlm.nih.gov/geo/

Up-regulated or higher (213):
ABCA12, ABRACL, ACADVL, ACSL1, ACSL3, ACTB, ADAM9, AKR1B1, ANXA2, ANXA8, AREG, ARL6IP5, ARPC2, ATP5F1E, ATP5ME, ATP5MG, ATP5PF, ATP6V1A, ATP6V1F, B2M, BEX3, BRK1, C12orf75, CCNG1, CD24,
CD63, CDK2AP1, CDKN1B, CETN2, CFL1, CHN1, CLCA2, CLDN1, COX5B, COX6A1, COX6C, COX7A2, COX7B, COXFA4, CREG1, CXCL1, CXCL8, DCAF6, DDIT4, DDT, DDX5, DENND6A, DMKN, DPYSL2, DSTN,
DYNLL1, DYNLT3, EEF1A1, EEF1A1P9, EFR3A, EID1, EIF4G2, ERH, F3, FAM3C, FKBP1A, FKBP5, FTH1, FTL, FXYD3, GABARAPL2, GAPDH, GGCT, GHITM, GLUL, GNG10, GPR87, H2AC19, H2AC6, H2BC12,
HIF1A, HIGD1A, HINT1, HLA-B, HNRNPA3, HSPA1A, HSPA1B, HSPE1, IER3, IFNGR1, ITM2B, KIFAP3, KLF10, KRT14, KRT6C, KRT81, LAPTM4A, LAPTM4B, LDHA, LGALS1, LGALS3, LOC100505584, LOC728825, LYPLA1, MALAT1,
MAPK6, MOAP1, MRFAP1, MSMO1, MT-CO1, MT-CO2, MT-CO3, MT-ND3, MT-ND4, MT1E, MT1HL1, MTPN, NAA50, NCEH1, NDUFA1, NDUFA5, NEAT1, PABPC3, PARK7, PDCD10, PEG10, PERP, POMP, PPIA, PROM2,
PSAP, PSAT1, PTPRO, RAB10, RABAC1, RAP1A, RCN1, REEP3, RPL11, RPL21, RPL22, RPL23, RPL23A, RPL26, RPL27, RPL30, RPL31, RPL34, RPL36, RPL36A, RPL37A, RPL39, RPL4, RPL41, RPL6,
RPL7, RPL9, RPLP0, RPLP1, RPLP2, RPS11, RPS12, RPS13, RPS16, RPS17, RPS18, RPS20, RPS25, RPS27, RPS27A, RPS3A, RPS4X, RPSA, RRM2B, S100A11, S100A2, S100A4, S100A6, SAA2, SARAF,
SAT1, SCP2, SDCBP, SEC23A, SELENOF, SEMA3C, SERINC1, SERPINA1, SH3BGRL, SOD1, SPTSSA, SRP14, SUCLA2, SULF2, SUMO1, TGFBI, TM9SF2, TMA7, TMEM14C, TMEM69, TMSB4X, TNFAIP3, TOB1, TOMM5, TOMM7,
TPT1, TRNP1, TUBA1A, TVP23B, TXN, TXNIP, UBC, UBE2E3, UFC1, WDR82, YWHAG, YWHAZ, ZNF217

Down-regulated or lower (387):
AATF, ACTN1, ACTN4, ADRM1, AHCY, AKR1C3, ALDOA, ALG3, AMIGO2, ANLN, ANP32B, ANXA2P2, AP2M1, AP2S1, AP3S1, APEX1, ARF1, ARL4A, ARMC1, ARPC1A, ARPC1B, ASS1, ATF4, ATIC, ATL3,
ATP1B3, ATP5F1B, ATP6V0C, ATP6V0E1, AVPI1, B3GNT5, BAG3, BANF1, BASP1, BLCAP, BOLA3, BSG, BUB1B, CALM2, CAP1, CAPNS1, CAPZB, CAV1, CBX4, CCDC47, CCNB1, CCT2, CCT3, CCT4, CCT7,
CD81, CDC20, CDC25B, CDK1, CDK7, CEBPB, CENPW, CEP55, CHCHD10, CHCHD2, CIAO2B, CKS1B, CLIC1, CNIH4, CORO1C, COX8A, CSNK2B, CSTB, CYB5R3, DAZAP1, DBI, DCTPP1, DCXR, DDX1, DDX21,
DDX39A, DEK, DHCR24, DNAJA1, DUT, EBPL, EEF1D, EEF2, EFNA1, EIF1, EIF2S2, EIF3B, EIF3CL, EIF3D, EIF3E, EIF3G, EIF3H, EIF4A1, EIF4EBP1, EIF4G1, EIF4H, ELOB, ELOF1, ENO1, EPB41L4A-AS1,
ESRP1, ETF1, EZR, FABP5, FAM162A, FAU, FBL, FGFBP1, FLAD1, FLNB, FSCN1, G6PD, GAS5, GDI2, GLO1, GM2A, GMFB, GNA12, GNAI2, GNG5, GOT2, GPX4, GSTP1, GTF2B, GYS1,
H2AZ1, H3-3B, HADHB, HDHD5, HMGB2, HMGN1, HMGN2, HNRNPA1, HNRNPAB, HNRNPK, HPCAL1, HSP90AB1, HSPA4, HSPA4L, HSPA8, HSPB1, HSPD1, HTATIP2, ICE1, ICMT, IDI1, IFRD2, ILF2, IMP4, IMPDH2,
IPO5, IRAK1, ITGB1, JPT1, JPT2, JTB, JUP, KARS1, KHDRBS1, KPNA2, KRT15, KRT17, KRT18, KRT5, KRT6B, LAMTOR1, LMNA, LOC100505937, LSM4, LSM7, LYPD3, LYSMD2, MALL, MAPRE1, MCM2,
MCM7, MELK, MEST, MICOS13, MIF, MIR1244-3, MIR21, MRPL15, MRPS24, MRPS30, MRPS34, MSN, MT1H, MT1X, MT2A, MTCH1, MTHFD1, MYC, MYL6, MZT2A, NARS1, NCOA4, NDUFA13, NETO2, NFKBIA,
NHERF1, NIPA2, NME1, NME1-NME2, NOC3L, NONO, NOP10, NOP53, NOP56, NORAD, NPM1, NPM3, NPTN, NSA2, NUCLEOLIN, NUP37, OSTC, OXSR1, P4HB, PABPC1, PABPC4, PCBP1, PCLAF, PCNA, PGM1,
PHB2, PLK1, PLP2, PMAIP1, PNP, PNRC2, POLR2E, POLR2H, PPIB, PPIF, PPP1CA, PPP1R14B, PPP2R1A, PPT1, PRC1, PRDX4, PRELID1, PRMT1, PRR34-AS1, PSMA3, PSMB1, PSMB6, PSMD2, PSMD3, PTBP1,
PTDSS1, PTGES3, PTMA, PTMAP5, PTTG1, PTTG1IP, RAB27B, RAB34, RAB5C, RAC1, RACGAP1, RANBP1, RARS1, RBBP7, RCC1, RCC2, RHOA, RNF114, RPL13, RPL13AP6, RPL14, RPL18AP3, RPL19, RPL22L1, RPL24,
RPL29, RPL3, RPL35, RPL36AL, RPL8, RPS15, RPS2, RPS21, RPS26, RPS3, RPS5, RPS9, RRM1, RRM2, RTN4, RTRAF, S100A16, S100A8, SCD, SDC1, SEC11A, SEC24B, SEC61A1, SEPTIN2, SEPTIN9,
SERBP1, SERPINE1, SFN, SHISA5, SIGMAR1, SLBP, SLC16A3, SLC1A5, SLC20A1, SLC25A1, SLC25A3, SLC25A5, SLC25A6, SLC7A5, SLIRP, SLPI, SMC4, SNHG1, SNHG12, SNHG16, SNHG6, SNHG8, SNRNP25, SNRNP70, SNRPB,
SNRPG, SNU13, SPCS2P4, SPG21, SPTLC1, SQOR, SRSF2, SRSF9, SSR2, STARD7, STK24, STOM, SUPT16H, SURF4, SYPL1, TAF1D, TALDO1, TIMP1, TIPARP, TKT, TLCD3A, TMBIM1, TMBIM6, TMEM258, TMEM70,
TMSB10, TMX1, TNFAIP6, TOMM20, TPI1, TPX2, TRIB3, TRIM28, TRMT112, TRMT5, TUBA1B, TUBA1C, TUBA4A, TUBB, TUBB3, TUBB4B, TUBB6, TUBG1, TXNDC17, TXNDC5, TXNRD1, UAP1, UBE2C, UBE2L3, UBE2S,
UBQLN1, UQCRC1, UQCRFS1, UQCRQ, USP1, UTP4, VAMP3, VDAC2, YBX1, ZDHHC7, ZFAS1, ZNF593
